Cabozantinib (S-malate)_H4
Homo sapiens, Harmonizome dataset Tahoe Therapeutics Tahoe 100M Perturbation Atlas

Cabozantinib (S-malate) perturbation in H4 cell line (Tahoe Therapeutics)

Set type: drug perturbation
Association: gene-drug perturbation associations by differential expression of gene following drug perturbation
Measurement: gene expression by RNA-seq

Increased expression (100):
SMAD3 COL6A3 KYNU HSP90AB1 SLC7A11 FNDC3B AKAP9 MBD5 GOLGB1 TXNIP NFE2L1 AKAP12 ANKRD11 MSN TTC3 PHF14 BBS9 AVL9 ZBTB20 ANKRD17 MDM2 METTL15 NAMPT PRRC2C PABPC1
ATM COPB1 WWTR1 DGKD TNRC18 ZNF841 EIF1 UMAD1 VMP1 SCFD2 RARS1 NAV2 C6orf62 MYH9 LPP N4BP2L2 SRRM2 PRKCSH ANKRD28 TPM3 PGK1 ALPK1 MCTP2 FAM114A1 GOSR2
SETD5 OGA ZCCHC7 COPA LOC112694756 SBF2 SLC6A6 ZNF292 EIF4B MAGED1 GIGYF2 HUWE1 ZNF395 SERPINE1 CALN1 ZNF148 PHC3 SEC31A TP53BP1 PPIP5K2 ATXN1 RERE ZNF160 GOLGA2 FOXJ3
GCC2 FAM219A CDK19 PHF3 SLC39A11 CLTC NF1 NUDCD3 USO1 SHB SUPT5H NPC1 KMT2A HNRNPA1 RAPGEF6 ACBD3 BOD1L1 GSK3B SPG7 TMED9 HSPA9 DISC1 MBTD1 RNF216 GOLGA4

Decreased expression (100):
HSPA5, GAPDH, NALF1, IGFBP3, FN1, VIM, HSP90B1, TMSB10, ZC3HAV1, SDK1, CXCL8, HILPDA, SEMA3A, GRB10, PDE4D, DTNA, LDHA, ASPH, PLOD2, ERO1A, LOX, PTGS2, MT2A, IGFBP5, FTL,
TIMP3, ENO1, EGR1, TPT1, PTMA, IGF2, GNAS, CD44, AGAP1, RPS8, SEMA5A, SPAG9, KCNQ5, CCND1, RPS24, VDAC1, S100A10, ANXA2, NDRG1, BACE2, PMAIP1, IQCJ-SCHIP1, GNB1, ZSWIM6, ACTG1,
HSP90AA1, SDC4, RBPJ, IER3, RPLP1, KCNMA1, RPL35A, ADM, CLMP, NRXN3, RIGI, CHCHD2, HIP1, NAV3, POTEF, RPL34, PTK2, OXR1, NAALADL2, PRSS23, TIMP1, KCTD16, CALD1, RPS25, S100A9,
EXT1, FAM162A, ZNF804A, HS6ST3, PIAS2, RAI1, ABL2, HMGA1, INHBA, TANC2, TMEM132B, SMC4, DDX5, RAB7A, SEMA3D, PSD3, TMEM158, CD55, EMP1, SOX5, GBE1, FBXO11, PTPRD, CLEC1B, ADAMTS6
